# LJP005 HT29 24H-trametinib-3.33

Organism: Homo sapiens
Source: Enrichr library LINCS L1000 Chem Pert
Set type: genes differentially expressed after treatment with a drug or compound
Resource: https://clue.io/

Up-regulated or higher (160):
AAMDC, ABAT, ABCA1, ACKR3, ACSF2, ADD3, ADH1C, AKR1C3, ALDH5A1, ANPEP, ANXA4, AOC1, ASAH1, BBOF1, BDH2, BEX1, BNIP3L, CAPG, CAT, CBLB, CCNG2, CD24, CD9, CDC42BPA, CDC50B,
CDKN1C, CEBPA, CFB, CFD, CFI, CLIC5, CPD, CTSA, CYP4B1, DDAH2, DDX17, DECR1, DEFB1, DNAJB2, EFHC1, EFNA1, ENPP4, ERAP1, ERBB3, ERBB4, F13A1, FABP3, FABP4, FGFR2, FKBP1B,
FOXO3, FOXO4, FTH1, FUCA1, GABRP, GLUL, GPNMB, GRAMD1C, GRAMD2B, GSDMB, GSN, GULP1, H2AC6, H2BC5, HBB, HBP1, HECA, HEY1, HLA-DMA, HLA-DQA1, HMOX1, IDS, IFI27, IFI6, IFITM1,
IL1R1, IRF7, IRF9, ISG15, KDM3A, KLHL24, KLHL9, LXN, MAF, MAOA, MATN2, MME, MTMR11, MTSS1, MVP, MXI1, MYH10, MYO6, N4BP2L2, NBPF10, NCK1, NDRG1, NEAT1, NUPR1, OPTN,
PBLD, PBXIP1, PDCD4, PGGHG, PHYH, PIK3IP1, PIK3R3, PLEKHA5, PLEKHF2, PLPP3, PRAME, PROM1, PROS1, PRR15L, QPRT, RAB13, RAB29, RAB9A, RARRES1, RBKS, RRAGD, RSRP1, SAT1, SCGB2A1, SCNN1A,
SELENBP1, SELENOP, SEMA3C, SESN1, SH3BGRL, SHANK2, SLC26A2, SLC2A10, SLC35E2B, SLC38A6, SLC3A1, SLC4A4, SLC67A1, SOX4, SRRM2, SST, ST6GALNAC2, SULF1, SULT1A1, SULT1C2, TMC5, TMEM59, TMT1A, TNFSF10, TOX,
TPP1, TSC22D3, UCP2, VAT1, VTCN1, WDR19, YPEL5, ZC2HC1A, ZHX2, ZSWIM8

Down-regulated or lower (151):
DDX10, EIF1AX, SCGB2A2, ENO1, MELK, UBE2S, HNRNPAB, FASN, TFF1, CDC6, KPNA2, PA2G4, RRM2, LRP8, SHCBP1, FOXM1, NCAPG, DKC1, MCM7, LOXL1, HSPA8, PRMT1, MCM10, LMNB2, TPX2,
ABCE1, H2AX, MCM5, PYCR1, CCDC86, GAL, HMGA1, EIF3B, IER3, CHEK1, SUV39H1, CTPS1, PRC1, ATAD2, FEN1, FOSL1, ODC1, TIAM1, TOP2A, CDK1, HSPD1, DUSP6, DKK1, NPM3, ELOVL6,
HOPX, UPP1, SNRPD1, MYC, CDC25A, IFRD2, LTF, CDC20, DTL, GINS2, C1QBP, EZH2, BOP1, RRM1, TIPIN, PPIF, PFAS, CCND1, SLC16A3, VRK1, POLD2, RPS2, PBK, CHEK2, PCLAF,
GLRX3, TK1, MRPL12, PNP, FST, ENC1, FABP7, TYMS, PPAT, TLCD3A, BYSL, PTGS2, PHLDA2, ZWINT, CKS1B, RANBP1, PUM3, ECT2, CENPU, NHP2, MCM6, SACS, IARS1, RAN, NR3C1,
SPINK5, MCM3, NAT10, TRIP13, UCK2, PFKP, YKT6, MRTO4, SNRPB, ASF1B, TMPO, FABP5, TSR1, BIRC5, SRM, INPP1, FKBP11, CTNNAL1, TMEM158, MRPS2, PLK1, PUS7, PCNA, CRK, CD320,
MAD2L1, BUB1, ITGB5, NOLC1, NOP56, PAICS, NME1, RFC3, AURKA, MTCL1, CSE1L, GEMIN4, DDX21, CCR2, TGFBR2, MCM4, MYBL2, UBE2C, TRAP1, NDC1, KIF4A, CKS2, MKI67, CCNA2, NOP16,
DPH2
